# CPC005 A375 24H-c2 ceramide-10.0

Organism: Homo sapiens
Source: Enrichr library LINCS L1000 Chem Pert
Set type: genes differentially expressed after treatment with a drug or compound
Resource: https://clue.io/

Up-regulated or higher (57):
ABCB6 ALDH1L1 ALOX5AP ANK2 APOC4 ASB4 ASPN BRCA2 CAPZA2 CCHCR1 CD163 COG2 COPS8 CPOX CTSE CYP1A2 CYP2E1 DCAF11 DEFB1 DNAI2 DYRK1B EFCAB11 ENSA EPAS1 EXOSC4
FOSL1 GUF1 ID4 IGF1R IGHM IL12A IL16 INO80B IPO9 ITGAV JMJD7 KCNQ2 KIAA0319L KRT31 MIA2 MPP3 NR4A2 NRIP3 PSORS1C2 PTMA RBPMS TAPBPL TBC1D1 TBC1D16 TM4SF1
YME1L1 ZNF768 ZNF783 ZNF79 ZNHIT2 ZNHIT3 ZNHIT6

Down-regulated or lower (24):
- ADD3 (adducin 3)
- ARID1A (AT-rich interaction domain 1A)
- ATXN7L1 (ataxin 7 like 1)
- BLMH (bleomycin hydrolase)
- BPESC1 (blepharophimosis, epicanthus inversus and ptosis candidate 1)
- BUB1B (BUB1 mitotic checkpoint serine/threonine kinase B)
- CA5BP1 (carbonic anhydrase 5B pseudogene 1)
- CACNA1I (calcium voltage-gated channel subunit alpha1 I)
- CDK11A (cyclin dependent kinase 11A)
- CENPC (centromere protein C)
- CENPS (centromere protein S)
- CTNNA1 (catenin alpha 1)
- DDX23 (DEAD-box helicase 23)
- DNPH1 (2'-deoxynucleoside 5'-phosphate N-hydrolase 1)
- DPY19L2P2 (DPY19L2 pseudogene 2)
- DVL2 (dishevelled segment polarity protein 2)
- EML3 (EMAP like 3)
- GRWD1 (glutamate rich WD repeat containing 1)
- GUCY1B1 (guanylate cyclase 1 soluble subunit beta 1)
- HCG4 (HLA complex group 4)
- IKBKB (inhibitor of nuclear factor kappa B kinase subunit beta)
- KLK13 (kallikrein related peptidase 13)
- LOC644450
- RMC1 (regulator of MON1-CCZ1)
